Differentially Expressed Genes In Htt-null mESCs GSE92905
Homo sapiens, Enrichr library HDSigDB Human 2021

Study: GSE92905
Set type: gene signatures collected for Huntington's disease research
Resource: https://www.hdinhd.org/

Genes (185):
ATP10D, CRISP3, LRRK2, DMGDH, OBSL1, SFRP4, EPAS1, FUNDC1, ASB1, NOMO2, ADAM23, NOMO3, PIM1, MYO7A, SNRPA1, MOB1B, GAS5, INPP5D, KPNA2, CYB5R3, P2RX4, HTT, H2BC8, AMD1, OTX2,
CRISP1, CEACAM20, RPS2, TTN, RPL34, ERAS, PTTG2, UGGT2, MAOA, DYSF, RPS6KA1, SPP1, LAPTM5, CRISP2, TGDS, TMEM64, PYGB, DPYSL3, HNF4A, GNB4, NIBAN1, ZIC5, MMRN2, BCOR, HSPA8,
H2BC10, PTTG1, COTL1, H2AC4, H3C2, CD68, RNPS1, FABP5, ENO1, RPS3A, NAPA, RGS9, GALNT6, TRUB1, H2BC5, IVNS1ABP, RPLP0P6, HCK, SLC47A1, RRAS2, LAMA1, FAM25G, NR0B1, SLC47A2, FBXO2,
SNRPF, TCL1A, SLC1A3, SH3BP4, WDFY1, ARL6IP1, HMGA1, BTG3, LIX1, UBD, RPE, NEFL, RPS13, H3C13, ULBP1, ATP6V0C, CNOT8, ANXA2P2, ANXA2, TTC27, MAPT, KIRREL2, PMAIP1, RELB, KHDC3L,
S100A10, STEEP1, HSPB8, PLEKHB2, MT-ND3, NEK3, LIPH, STMN2, ULBP2, FAM25C, EMC10, CCDC141, B3GLCT, AHCY, TEX264, TRH, H2BC21, EPHA4, ERMARD, MBNL1, H2BC7, H2BC13, PCNA, DYNLT1, ELF3,
DNAJC3, H2AC12, SHFL, KAT6B, TMEM132C, GPA33, SLC12A2, H3C14, GRSF1, PEG3, SERINC3, NOD1, RPLP0, H2BC6, FAM25A, PDGFRB, CDX1, FTL, ZFP42, H2BC11, LARS2, RPEL1, PTTG3P, NABP1, S100A13,
FABP5P3, SUCLG2, COL4A1, RRBP1, SYNGR2, EPOP, NOMO1, GRB10, SDC2, RPL29, TEX15, ZNF213, MYOF, TRPM1, UPP1, ULBP3, H2AC8, ANXA3, LAMC1, H3C15, SWT1, ALG13, EIF3J, TDG, H2BC4,
TBC1D13, SFMBT2, POLI, CEP19, NTN1, DARS2, CLMP, RPL3, FLNB, AQP3
